SCHEMBL5061501
Homo sapiens, Enrichr library Proteomics Drug Atlas 2023

Set type: proteins whose abundance changes after treatment with a compound
Resource: https://www.nature.com/articles/s41587-022-01539-0

Up-regulated or higher (147):
- ACTL6A (actin like 6A)
- ACVR2A (activin A receptor type 2A)
- ADAT3 (adenosine deaminase tRNA specific 3)
- AFAP1L1 (actin filament associated protein 1 like 1)
- AGTPBP1 (ATP/GTP binding carboxypeptidase 1)
- ALG13 (ALG13 UDP-N-acetylglucosaminyltransferase subunit)
- APLF (aprataxin and PNKP like factor)
- ATG101 (autophagy related 101)
- BAIAP2 (BAR/IMD domain containing adaptor protein 2)
- BBS9 (Bardet-Biedl syndrome 9)
- BET1 (Bet1 golgi vesicular membrane trafficking protein)
- BRCA2 (BRCA2 DNA repair associated)
- C7 (complement C7)
- CADPS2 (calcium dependent secretion activator 2)
- CAPN6 (calpain 6)
- CAPZA1 (capping actin protein of muscle Z-line subunit alpha 1)
- CARHSP1 (calcium regulated heat stable protein 1)
- CCT2 (chaperonin containing TCP1 subunit 2)
- CDC42SE2 (CDC42 small effector 2)
- CELSR3 (cadherin EGF LAG seven-pass G-type receptor 3)
- CES2 (carboxylesterase 2)
- CIAO2B (cytosolic iron-sulfur assembly component 2B)
- CLINT1 (clathrin interactor 1)
- CNOT7 (CCR4-NOT transcription complex subunit 7)
- COPG1 (coat protein complex I subunit gamma 1)
- CRADD (CARD and death domain containing adaptor protein)
- CSNK1D (casein kinase 1 delta)
- CTTN (cortactin)
- CYBRD1 (cytochrome b reductase 1)
- CYP27B1 (cytochrome P450 family 27 subfamily B member 1)
- DAAM1 (dishevelled associated activator of morphogenesis 1)
- DCHS1 (dachsous cadherin-related 1)
- DDN (dendrin)
- DDTL (D-dopachrome tautomerase like)
- DDX31 (DEAD-box helicase 31)
- DGCR2 (DiGeorge syndrome critical region gene 2)
- DLG3 (discs large MAGUK scaffold protein 3)
- DNAJA3 (DnaJ heat shock protein family (Hsp40) member A3)
- DUOX1 (dual oxidase 1)
- DUSP3 (dual specificity phosphatase 3)
- EGR1 (early growth response 1)
- ENOX1 (ecto-NOX disulfide-thiol exchanger 1)
- ETS2 (ETS proto-oncogene 2, transcription factor)
- FEN1 (flap structure-specific endonuclease 1)
- FKBP14 (FKBP prolyl isomerase 14)
- H2AZ1 (H2A.Z variant histone 1)
- H3C1 (H3 clustered histone 1)
- HEMK1 (HemK methyltransferase 1, mitochondrial release factors N(5)-glutamine)
- HNRNPA1 (heterogeneous nuclear ribonucleoprotein A1)
- ICMT (isoprenylcysteine carboxyl methyltransferase)
- ING5 (inhibitor of growth family member 5)
- JRK (Jrk helix-turn-helix protein)
- KHDRBS1 (KH RNA binding domain containing, signal transduction associated 1)
- LAMTOR3 (late endosomal/lysosomal adaptor, MAPK and MTOR activator 3)
- LBR (lamin B receptor)
- LYST (lysosomal trafficking regulator)
- MAGEA6 (MAGE family member A6)
- MAPK8 (mitogen-activated protein kinase 8)
- MAST3 (microtubule associated serine/threonine kinase 3)
- MED19 (mediator complex subunit 19)
- MEMO1 (mediator of cell motility 1)
- METTL22 (methyltransferase 22, Kin17 lysine)
- MLH3 (mutL homolog 3)
- MRPS23 (mitochondrial ribosomal protein S23)
- MYH13 (myosin heavy chain 13)
- MYH8 (myosin heavy chain 8)
- NANP (N-acetylneuraminic acid phosphatase)
- NDRG2 (NDRG family member 2)
- NDUFA6 (NADH:ubiquinone oxidoreductase subunit A6)
- NGDN (neuroguidin)
- NIPSNAP1 (nipsnap homolog 1)
- NOP10 (NOP10 ribonucleoprotein)
- OVCA2 (OVCA2 serine hydrolase domain containing)
- PABPC1 (poly(A) binding protein cytoplasmic 1)
- PARP8 (poly(ADP-ribose) polymerase family member 8)
- PEX26 (peroxisomal biogenesis factor 26)
- PHLDB2 (pleckstrin homology like domain family B member 2)
- PHLPP1 (PH domain and leucine rich repeat protein phosphatase 1)
- PKM (pyruvate kinase M1/2)
- PPP2R3A (protein phosphatase 2 regulatory subunit B''alpha)
- PRDM15 (PR/SET domain 15)
- PRDM4 (PR/SET domain 4)
- PRDX4 (peroxiredoxin 4)
- PTBP3 (polypyrimidine tract binding protein 3)
- RASSF2 (Ras association domain family member 2)
- RBBP4 (RB binding protein 4, chromatin remodeling factor)
- RBM3 (RNA binding motif protein 3)
- RBM7 (RNA binding motif protein 7)
- REV1 (REV1 DNA directed polymerase)
- RFX7 (regulatory factor X7)
- RFXAP (regulatory factor X associated protein)
- RMI2 (RecQ mediated genome instability 2)
- RPL37A (ribosomal protein L37a)
- RPS14 (ribosomal protein S14)
- RPS19 (ribosomal protein S19)
- RPUSD2 (RNA pseudouridine synthase domain containing 2)
- SASH1 (SAM and SH3 domain containing 1)
- SDHAF3 (succinate dehydrogenase complex assembly factor 3)
- SELENOT (selenoprotein T)
- SEMA6B (semaphorin 6B)
- SGPL1 (sphingosine-1-phosphate lyase 1)
- SH2B2 (SH2B adaptor protein 2)
- SH3RF2 (SH3 domain containing ring finger 2)
- SLC25A15 (solute carrier family 25 member 15)
- SLC29A1 (solute carrier family 29 member 1 (Augustine blood group))
- SLF2 (SMC5/6 complex localization factor 2)
- SNAPC2 (small nuclear RNA activating complex polypeptide 2)
- SNRNP40 (small nuclear ribonucleoprotein U5 subunit 40)
- SNX17 (sorting nexin 17)
- SPATA2 (spermatogenesis associated 2)
- SPIN4 (spindlin family member 4)
- SRPK2 (SRSF protein kinase 2)
- SRRD (SRR1 domain containing)
- SRSF8 (serine and arginine rich splicing factor 8)
- SUMO1 (small ubiquitin like modifier 1)
- SZT2 (SZT2 subunit of KICSTOR complex)
- TBC1D12 (TBC1 domain family member 12)
- TBC1D32 (TBC1 domain family member 32)
- TFAP2E (transcription factor AP-2 epsilon)
- TMED5 (transmembrane p24 trafficking protein 5)
- TMEM132A (transmembrane protein 132A)
- TMEM208 (transmembrane protein 208)
- TOR1AIP2 (torsin 1A interacting protein 2)
- TRAF5 (TNF receptor associated factor 5)
- TRIM44 (TRIM family member 44)
- TRNP1 (TMF1 regulated nuclear protein 1)
- TSR1 (TSR1 ribosome maturation factor)
- TSR2 (TSR2 ribosome maturation factor)
- TST (thiosulfate sulfurtransferase)
- TTLL12 (tubulin tyrosine ligase like 12)
- TUBG1 (tubulin gamma 1)
- TULP4 (TUB like protein 4)
- UBE2L6 (ubiquitin conjugating enzyme E2 L6)
- USB1 (U6 snRNA biogenesis phosphodiesterase 1)
- USP11 (ubiquitin specific peptidase 11)
- USP27X (ubiquitin specific peptidase 27 X-linked)
- VAMP8 (vesicle associated membrane protein 8)
- YTHDC1 (YTH N6-methyladenosine RNA binding protein C1)
- ZDHHC9 (zDHHC palmitoyltransferase 9)
- ZG16B (zymogen granule protein 16B)
- ZIC2 (Zic family zinc finger 2)
- ZNF101 (zinc finger protein 101)
- ZNF22 (zinc finger protein 22)
- ZNF337 (zinc finger protein 337)
- ZNF395 (zinc finger protein 395)
- ZNF567 (zinc finger protein 567)
- ZSCAN25 (zinc finger and SCAN domain containing 25)

Down-regulated or lower (143):
- ABCA12 (ATP binding cassette subfamily A member 12)
- ABHD4 (abhydrolase domain containing 4, N-acyl phospholipase B)
- ACSL6 (acyl-CoA synthetase long chain family member 6)
- AGFG2 (ArfGAP with FG repeats 2)
- AMPD1 (adenosine monophosphate deaminase 1)
- ARHGEF35 (Rho guanine nucleotide exchange factor 35)
- ARL4A (ARF like GTPase 4A)
- ARL4C (ARF like GTPase 4C)
- ARSD (arylsulfatase D)
- B3GALNT2 (beta-1,3-N-acetylgalactosaminyltransferase 2)
- B9D1 (B9 domain containing 1)
- BACH2 (BACH transcriptional regulator 2)
- BBS2 (Bardet-Biedl syndrome 2)
- BCL7B (BAF chromatin remodeling complex subunit BCL7B)
- BCO2 (beta-carotene oxygenase 2)
- BORCS5 (BLOC-1 related complex subunit 5)
- CBR1 (carbonyl reductase 1)
- CCDC112 (coiled-coil domain containing 112)
- CCDC167 (coiled-coil domain containing 167)
- CCDC66 (coiled-coil domain containing 66)
- CCDC9B (coiled-coil domain containing 9B)
- CDC42EP2 (CDC42 effector protein 2)
- CIRSR (corepressor of RBPJ and splicing regulator)
- CKM (creatine kinase, M-type)
- CLGN (calmegin)
- CMC1 (C-X9-C motif containing 1)
- CMC4 (C-X9-C motif containing 4)
- COQ2 (coenzyme Q2, polyprenyltransferase)
- DAP (death associated protein)
- DEAF1 (DEAF1 transcription factor)
- DNM1L (dynamin 1L)
- DUSP5 (dual specificity phosphatase 5)
- EIF4EBP2 (eukaryotic translation initiation factor 4E binding protein 2)
- ELK1 (ETS transcription factor ELK1)
- ENOX2 (ecto-NOX disulfide-thiol exchanger 2)
- ERG28 (ergosterol biosynthesis 28 homolog)
- ESYT2 (extended synaptotagmin 2)
- EXPH5 (exophilin 5)
- FBXL2 (F-box and leucine rich repeat protein 2)
- FKBP7 (FKBP prolyl isomerase 7)
- FOXJ3 (forkhead box J3)
- FRMPD1 (FERM and PDZ domain containing 1)
- FTL (ferritin light chain)
- GAB1 (GRB2 associated binding protein 1)
- GCNT1 (glucosaminyl (N-acetyl) transferase 1)
- GDPGP1 (GDP-D-glucose phosphorylase 1)
- GLRX (glutaredoxin)
- GNB5 (G protein subunit beta 5)
- GSTO2 (glutathione S-transferase omega 2)
- GXYLT1 (glucoside xylosyltransferase 1)
- HACE1 (HECT domain and ankyrin repeat containing E3 ubiquitin protein ligase 1)
- HAUS7 (HAUS augmin like complex subunit 7)
- HBA1 (hemoglobin subunit alpha 1)
- HDAC5 (histone deacetylase 5)
- HEXIM2 (HEXIM P-TEFb complex subunit 2)
- HHEX (hematopoietically expressed homeobox)
- HIVEP2 (HIVEP zinc finger 2)
- HM13 (histocompatibility minor 13)
- IGFBP5 (insulin like growth factor binding protein 5)
- IL17RA (interleukin 17 receptor A)
- ITGB2 (integrin subunit beta 2)
- JPT1 (Jupiter microtubule associated homolog 1)
- KDELR1 (KDEL endoplasmic reticulum protein retention receptor 1)
- KLHDC3 (kelch domain containing 3)
- LINS1 (lines homolog 1)
- LPGAT1 (lysophosphatidylglycerol acyltransferase 1)
- LTBR (lymphotoxin beta receptor)
- METTL25 (methyltransferase like 25)
- MEX3C (mex-3 RNA binding family member C)
- MOCS2 (molybdenum cofactor synthesis 2)
- MOSPD3 (motile sperm domain containing 3)
- MT1F (metallothionein 1F)
- MYADM (myeloid associated differentiation marker)
- MYH15 (myosin heavy chain 15)
- MYO15B (myosin XVB)
- MYZAP (myocardial zonula adherens protein)
- NHEJ1 (non-homologous end joining factor 1)
- PEMT (phosphatidylethanolamine N-methyltransferase)
- PIGL (phosphatidylinositol glycan anchor biosynthesis class L)
- PIP4P2 (phosphatidylinositol-4,5-bisphosphate 4-phosphatase 2)
- PLA2G6 (phospholipase A2 group VI)
- PLEKHG1 (pleckstrin homology and RhoGEF domain containing G1)
- POLR2I (RNA polymerase II subunit I)
- PPP1R26 (protein phosphatase 1 regulatory subunit 26)
- PROSER3 (proline and serine rich 3)
- PRR5 (proline rich 5)
- RGPD2 (RANBP2 like and GRIP domain containing 2)
- RHBDF1 (rhomboid 5 homolog 1)
- RHOQ (ras homolog family member Q)
- RNF13 (ring finger protein 13)
- RNF223 (ring finger protein 223)
- SELENOM (selenoprotein M)
- SEMA3B (semaphorin 3B)
- SLC12A4 (solute carrier family 12 member 4)
- SLC1A1 (solute carrier family 1 member 1)
- SLC25A23 (solute carrier family 25 member 23)
- SLC30A6 (solute carrier family 30 member 6)
- SLC61A1 (solute carrier family 61 member 1)
- SLC6A6 (solute carrier family 6 member 6)
- SOCS2 (suppressor of cytokine signaling 2)
- SPCS3 (signal peptidase complex subunit 3)
- SPINT2 (serine peptidase inhibitor, Kunitz type 2)
- SPPL2A (signal peptide peptidase like 2A)
- SS18L1 (SS18L1 subunit of BAF chromatin remodeling complex)
- STXBP6 (syntaxin binding protein 6)
- SUCO (SUN domain containing ossification factor)
- TAF10 (TATA-box binding protein associated factor 10)
- TBPL2 (TATA-box binding protein like 2)
- TIMP3 (TIMP metallopeptidase inhibitor 3)
- TM7SF2 (transmembrane 7 superfamily member 2)
- TMC4 (transmembrane channel like 4)
- TMEM161A (transmembrane protein 161A)
- TMEM184C (transmembrane protein 184C)
- TMUB1 (transmembrane and ubiquitin like domain containing 1)
- TNFRSF10B (TNF receptor superfamily member 10b)
- TNFSF9 (TNF superfamily member 9)
- TPGS2 (tubulin polyglutamylase complex subunit 2)
- TPM4 (tropomyosin 4)
- TRAK2 (trafficking kinesin protein 2)
- TRIML2 (tripartite motif family like 2)
- TYW2 (tRNA wybutosine-synthesizing protein 2)
- UHMK1 (U2AF homology motif kinase 1)
- VCF1 (VCP nuclear cofactor family member 1)
- VMA21 (vacuolar ATPase assembly factor VMA21)
- WWC2 (WW and C2 domain containing 2)
- XTBD1 (XRN2 binding domain containing 1)
- XYLT2 (xylosyltransferase 2)
- ZC3H6 (zinc finger CCCH-type containing 6)
- ZFAND2A (zinc finger AN1-type containing 2A)
- ZFP36 (ZFP36 zinc finger CCCH-type)
- ZFYVE1 (zinc finger FYVE-type containing 1)
- ZKSCAN3 (zinc finger with KRAB and SCAN domains 3)
- ZNF34 (zinc finger protein 34)
- ZNF354A (zinc finger protein 354A)
- ZNF385B (zinc finger protein 385B)
- ZNF397 (zinc finger protein 397)
- ZNF664 (zinc finger protein 664)
- ZNF689 (zinc finger protein 689)
- ZNF740 (zinc finger protein 740)
- ZNF76 (zinc finger protein 76)
- ZNF791 (zinc finger protein 791)
- ZRANB1 (zinc finger RANBP2-type containing 1)
- ZZZ3 (zinc finger ZZ-type containing 3)
